Organism: Mus musculus
Source: Enrichr library RNAseq Automatic GEO Signatures Mouse
Set type: genes differentially expressed between conditions of a GEO RNA-seq study

Up-regulated or higher (250):
Ablim1, Abr, Abtb2, Acta2, Actn1, Adamts5, Adamtsl3, Adamtsl4, Adgra2, Adgrg2, Adh7, Aebp1, Ahnak, Ahnak2, AI607873, Anln, Ano6, Antxr1, Anxa1, Anxa3, Aqp1, Aspm, Aspn, Atp1a1, Atp1b1,
Atp6ap2, Atp6v0e2, Atp8b2, Axl, B4galt5, Bgn, Birc5, Bmp1, Cald1, Calm3, Casp12, Cbx6, Ccna2, Ccnd1, Cd109, Cdc20, Cdc25b, Cdh11, Cdh2, Cdk1, Cenpf, Ckap2, Clec3b, Clic1, Cnn2,
Cnn3, Col1a1, Col1a2, Col3a1, Cpe, Crlf1, Cryab, Csf1, Cst3, Ctsz, Cxcl12, Cyp1b1, Dclk1, Dclk2, Ddr2, Diaph3, Dnm1, Dpp7, Ect2, Ehbp1, Ehd3, Emp1, Emp3, Epb41l3, Epha7,
Ephb3, Fam107a, Fam43a, Fbln2, Fbln5, Fbn1, Fgf7, Fkbp10, Flna, Flrt2, Fn1, Foxd1, Foxm1, Frmd4a, Fstl1, Fzd2, Garnl3, Gas1, Gas7, Gdf11, Gdpd2, Gli3, Glis2, Gns, Gpc1,
Gxylt2, Hexa, Hid1, Hk1, Hmgb2, Hs6st2, Ifitm3, Igf1r, Iqgap3, Itga5, Itgav, Itgb4, Itgb5, Itgbl1, Itpr3, Itpripl2, Jcad, Kalrn, Kif11, Kif20a, Kif23, Kirrel1, Kitl, Knstrn, Lamb2,
Lgr4, Lima1, Lix1l, Lmnb1, Lmo7, Loxl1, Lpar1, Lrp1, Ltbp2, Ly6a, Man1c1, Man2b2, Maoa, Map1a, Map2, Map4, Masp1, Mcm4, Mcm5, Mcm6, Megf10, Mgp, Mki67, Mmp14, Mmp2,
Mpzl1, Mrc2, Mxd3, Mxra7, Myh9, Myo10, Myo1e, Myof, Niban2, Nkd1, Nnt, Notch1, Nt5dc3, Nuf2, Ogn, Pam, Paqr8, Pbx1, Pbxip1, Pcbp4, Pcdh19, Pclaf, Pcolce, Pdgfrb, Pimreg,
Plcb4, Plk1, Plp2, Pltp, Plxnb2, Prc1, Prss23, Ptx3, Pmp22, Rab6b, Racgap1, Rai14, Renbp, Rnd3, Rrm2, Rspo2, Runx2, S100a4, S100a6, Samhd1, Scara3, Scpep1, Sdc2, Sdc3, Sema3f,
Spp1, Sh3pxd2b, Slc29a1, Slc44a2, Slc7a2, Slit2, Smtn, Snai1, Snai2, Sntb2, Socs2, Sorbs3, Sord, Sox4, Sox9, Sparc, Specc1, Srgap3, Ssc5d, Stard9, Steap3, Stmn1, Syne3, Tagln2, Tap2,
Tgfbr2, Timp2, Timp3, Tk1, Tm4sf1, Tmem164, Tmem44, Tmpo, Tmsb4x, Tmtc1, Tns3, Top2a, Tpm1, Tpx2, Tspan11, Tuba1a, Tubb5, Txndc5, Uap1l1, Unc5c, Vat1, Vcam1, Vim, Xxylt1, Zfp521

Down-regulated or lower (250):
9330159F19Rik, A530016L24Rik, Aatk, Acaa1a, Acaa1b, Acadm, Acat1, Acer2, Aco1, Acsf2, Adhfe1, Agmo, Aifm2, Alas1, Aldh6a1, Ankef1, Aoc3, Apmap, Aqp7, Arl4a, Arxes2, Atg101, Atg13, Atosa, Atp1a2,
Atp5f1b, B3galt2, Bckdhb, Bcl6, Bltp3a, Bnip3, Bscl2, Btg1, C1qtnf12, C9orf72, Cav2, Cavin2, Cbr1, Cbr3, Cdkn1a, Cdo1, Cebpg, Ces1d, Ces1f, Cfd, Cidea, Cidec, Clpx, Clstn3, Clybl,
Cmbl, Cmpk1, Cnnm2, Coasy, Col27a1, Coq8a, Coq9, Cox8b, Cpt1b, Cpt2, Crls1, Scp2, Ctps2, D5Ertd579e, Decr1, Derl1, Dgat2, Dgkd, Dhrs4, Dhrs9, Dipk2a, Dlat, Dlc1, Dnaja3, Gpt,
Dram1, Dusp1, Echdc1, Echs1, Eci1, Ehbp1l1, Ehhadh, Elovl3, Entpd5, Ephx2, Ermp1, Etfrf1, Etv3, Fabp4, Fabp5, Fam13a, Fam162a, Fam241a, Fitm2, G0s2, Gapdh, Gbe1, Ghitm, Gk, Gm13394,
Gm6166, Gnpat, Gpam, Gpd1, Gpi1, Gpx8, Gramd1b, Grhpr, Gstz1, Gys1, Gys2, Hacd2, Hadha, Hadhb, Hibadh, Hibch, Hk2, Hp, Hsd17b10, Hsd17b12, Hsdl2, Hspa5, Hspa9, Hycc2, Iars2,
Idh3g, Ifi27, Ifi27l2a, Impdh1, Insig1, Ivns1abp, Jade1, Jak3, Kcnk3, Krt36, Krt79, Lbh, Ldb3, Ldha, Letm1, Lgals12, Lpar6, Lpin1, Lpl, Lrig1, Lrp3, Lrrc39, Marchf5, Mc5r, Mcam,
Mccc2, Mcur1, Mdh1, Mgst1, Mims1, Mmut, Mpc1, Mrap, Msra, Mtus1, Nat8l, Ndufa3, Ndufs3, Noct, Nr1h3, Nrbf2, Nudt5, Nupr1, Olr1, Ormdl3, Pcca, Pck1, Pde3b, Pdhb, Pex11a,
Pex13, Pex19, Pex5, Pfkfb1, Pfkfb3, Pgm2, Plaat3, Plin1, Pmvk, Pnpla3, Pnpla8, Ppa1, Pparg, Ppcs, Ppp2r5a, Prg4, Prkab2, Prxl2a, Psma1, Ptp4a1, Pxmp4, Tns1, Raph1, Rdh16, Reep6,
Retn, Retsat, Rgs2, Rhob, Rmdn3, Rnf11, Rnf125, Rnf24, Rorc, Rsad1, Rtf2, S100a1, Cd36, Scd1, Sema4a, Serpine1, Sfxn1, Sgcg, Sh3pxd2a, Slc16a1, Slc18b1, Slc25a1, Slc25a16, Slc25a22, Slc25a51,
Slc2a1, Slc2a4, Snrk, Sptlc3, Steap4, Suclg1, Tapt1, Tbc1d16, Tgoln1, Thbs1, Thrsp, Tmcc3, Tmed5, Tmem182, Tob1, Tob2, Trim67, Tshr, Ubd, Ucp3, Vegfa, Vkorc1l1, Vldlr, Xpnpep3, Zbtb16

Gene list: Transcriptome-Wide Lsd1 Brown Adipocyte GSE74900 1
Study: GSE74900
